Gene set: LJP009 PC3 24H-RAF 265-10
Species: Homo sapiens
Database: Enrichr library LINCS L1000 Chem Pert
Set type: genes differentially expressed after treatment with a drug or compound
Resource: https://clue.io/

Up-regulated or higher (76):
AARS1, ASNS, ATF3, ATF4, BASP1, C6orf62, CARS1, CBS, CCND2, CDC42, CDH1, CDKN1A, CEACAM5, CEACAM6, CEBPG, CHAC1, CLU, CNN3, CYP4B1, DAXX, DDIT4, DKK3, EFNB2, EIF2S3, EPB41L4B,
EPCAM, EPRS1, ETHE1, GARS1, GREM1, GRWD1, IARS1, ID1, IFI6, IFITM1, IFRD1, IL1RN, IRF9, IRS2, KCNMA1, LDLR, MAFF, MAPKAPK5, ME2, MT1G, MTHFD2, MXRA7, PALMD, PCK2, PHGDH,
PPP1R15A, PSAT1, RBKS, RGCC, RRAS2, RRS1, SARS1, SAT1, SERPINE1, SHMT2, SIK1, SLC1A4, SLC3A2, SLC7A1, SLC7A11, SLC7A5, STC2, TARS1, TCEA1, TSPAN8, VEGFA, WNK1, XIST, YARS1, YWHAE,
ZBED2

Down-regulated or lower (34):
- AK4 (adenylate kinase 4)
- ALDOC (aldolase, fructose-bisphosphate C)
- ASRGL1 (asparaginase and isoaspartyl peptidase 1)
- BNIP3 (BCL2 interacting protein 3)
- BNIP3L (BCL2 interacting protein 3 like)
- CCL5 (C-C motif chemokine ligand 5)
- CCR2 (C-C motif chemokine receptor 2)
- CD93 (CD93 molecule)
- CLEC2B (C-type lectin domain family 2 member B)
- CTSZ (cathepsin Z)
- CX3CR1 (C-X3-C motif chemokine receptor 1)
- EEF1A2 (eukaryotic translation elongation factor 1 alpha 2)
- H4C3 (H4 clustered histone 3)
- HLA-DQA1 (major histocompatibility complex, class II, DQ alpha 1)
- HLA-DQB1 (major histocompatibility complex, class II, DQ beta 1)
- KDM3A (lysine demethylase 3A)
- KIF20A (kinesin family member 20A)
- LAMP5 (lysosome associated membrane protein 5)
- LEF1 (lymphoid enhancer binding factor 1)
- MEIS2 (Meis homeobox 2)
- MYO6 (myosin VI)
- NARF (nuclear prelamin A recognition factor)
- NDRG1 (N-myc downstream regulated 1)
- NR2F1 (nuclear receptor subfamily 2 group F member 1)
- NR2F2 (nuclear receptor subfamily 2 group F member 2)
- OPN3 (opsin 3)
- PLAC8 (placenta associated 8)
- PLIN2 (perilipin 2)
- PLOD2 (procollagen-lysine,2-oxoglutarate 5-dioxygenase 2)
- S100A10 (S100 calcium binding protein A10)
- SLC16A3 (solute carrier family 16 member 3)
- SLIT2 (slit guidance ligand 2)
- SNX7 (sorting nexin 7)
- TFPI (tissue factor pathway inhibitor)
